# MLN4924

Organism: Homo sapiens
Source: Enrichr library Proteomics Drug Atlas 2023
Set type: proteins whose abundance changes after treatment with a compound
Resource: https://www.nature.com/articles/s41587-022-01539-0

Up-regulated or higher (148):
- AJUBA (ajuba LIM protein)
- ALAS1 (5'-aminolevulinate synthase 1)
- ANGPTL4 (angiopoietin like 4)
- APPBP2 (amyloid beta precursor protein binding protein 2)
- ARMC5 (armadillo repeat containing 5)
- ASB3 (ankyrin repeat and SOCS box containing 3)
- ASB6 (ankyrin repeat and SOCS box containing 6)
- ASB7 (ankyrin repeat and SOCS box containing 7)
- ATF3 (activating transcription factor 3)
- BACH1 (BTB domain and CNC homolog 1)
- BAG3 (BAG cochaperone 3)
- BAHD1 (bromo adjacent homology domain containing 1)
- BRD2 (bromodomain containing 2)
- BRF2 (BRF2 general transcription factor IIIB subunit)
- BTBD1 (BTB domain containing 1)
- BTBD10 (BTB domain containing 10)
- CCN1 (cellular communication network factor 1)
- CCN2 (cellular communication network factor 2)
- CCND1 (cyclin D1)
- CCND3 (cyclin D3)
- CCNE1 (cyclin E1)
- CCNE2 (cyclin E2)
- CD55 (CD55 molecule (Cromer blood group))
- CDC25A (cell division cycle 25A)
- CDCA5 (cell division cycle associated 5)
- CDK4 (cyclin dependent kinase 4)
- CDKN1A (cyclin dependent kinase inhibitor 1A)
- CDKN1B (cyclin dependent kinase inhibitor 1B)
- CDT1 (chromatin licensing and DNA replication factor 1)
- CKAP2 (cytoskeleton associated protein 2)
- CLK1 (CDC like kinase 1)
- CLU (clusterin)
- CRY1 (cryptochrome circadian regulator 1)
- CRY2 (cryptochrome circadian regulator 2)
- CRYBG2 (crystallin beta-gamma domain containing 2)
- CTNNB1 (catenin beta 1)
- CYP4F11 (cytochrome P450 family 4 subfamily F member 11)
- CYTH1 (cytohesin 1)
- DCAF15 (DDB1 and CUL4 associated factor 15)
- DEDD (death effector domain containing)
- DTL (denticleless E3 ubiquitin protein ligase adapter)
- DUSP14 (dual specificity phosphatase 14)
- ESCO2 (establishment of sister chromatid cohesion N-acetyltransferase 2)
- ETNK1 (ethanolamine kinase 1)
- ETS1 (ETS proto-oncogene 1, transcription factor)
- F5 (coagulation factor V)
- FAS (Fas cell surface death receptor)
- FBXL3 (F-box and leucine rich repeat protein 3)
- FBXO11 (F-box protein 11)
- FBXO28 (F-box protein 28)
- FBXO3 (F-box protein 3)
- FEM1B (fem-1 homolog B)
- FLYWCH1 (FLYWCH-type zinc finger 1)
- FOSB (FosB proto-oncogene, AP-1 transcription factor subunit)
- FOSL2 (FOS like 2, AP-1 transcription factor subunit)
- FYTTD1 (forty-two-three domain containing 1)
- GLRX (glutaredoxin)
- GLUL (glutamate-ammonia ligase)
- GPATCH3 (G-patch domain containing 3)
- HMOX1 (heme oxygenase 1)
- HRH1 (histamine receptor H1)
- IP6K2 (inositol hexakisphosphate kinase 2)
- JUN (Jun proto-oncogene, AP-1 transcription factor subunit)
- KBTBD4 (kelch repeat and BTB domain containing 4)
- KCTD10 (potassium channel tetramerization domain containing 10)
- KCTD13 (potassium channel tetramerization domain containing 13)
- KCTD9 (potassium channel tetramerization domain containing 9)
- KDM2A (lysine demethylase 2A)
- KDM3A (lysine demethylase 3A)
- KDM4A (lysine demethylase 4A)
- KDM5C (lysine demethylase 5C)
- KDM5D (lysine demethylase 5D)
- KIF1B (kinesin family member 1B)
- KLF5 (KLF transcription factor 5)
- KLHDC10 (kelch domain containing 10)
- KLHDC2 (kelch domain containing 2)
- KLHDC3 (kelch domain containing 3)
- KLHL13 (kelch like family member 13)
- KLHL15 (kelch like family member 15)
- KLHL21 (kelch like family member 21)
- KLHL7 (kelch like family member 7)
- KLHL9 (kelch like family member 9)
- KMT2C (lysine methyltransferase 2C)
- LAMB3 (laminin subunit beta 3)
- LMCD1 (LIM and cysteine rich domains 1)
- LRRC58 (leucine rich repeat containing 58)
- MAFF (MAF bZIP transcription factor F)
- MAGEA12 (MAGE family member A12)
- MAGEA6 (MAGE family member A6)
- MAP1LC3B2 (microtubule associated protein 1 light chain 3 beta 2)
- MAP2 (microtubule associated protein 2)
- MCM10 (minichromosome maintenance 10 replication initiation factor)
- MDM2 (MDM2 proto-oncogene)
- MLF2 (myeloid leukemia factor 2)
- MORF4L1 (mortality factor 4 like 1)
- MORF4L2 (mortality factor 4 like 2)
- MRFAP1 (Morf4 family associated protein 1)
- NDRG1 (N-myc downstream regulated 1)
- NFE2L2 (NFE2 like bZIP transcription factor 2)
- NR4A1 (nuclear receptor subfamily 4 group A member 1)
- NR4A2 (nuclear receptor subfamily 4 group A member 2)
- NUSAP1 (nucleolar and spindle associated protein 1)
- ORC1 (origin recognition complex subunit 1)
- OSGIN1 (oxidative stress induced growth inhibitor 1)
- PDCD4 (programmed cell death 4)
- PER1 (period circadian regulator 1)
- PFKFB3 (6-phosphofructo-2-kinase/fructose-2,6-biphosphatase 3)
- PHF1 (PHD finger protein 1)
- PHLDB3 (pleckstrin homology like domain family B member 3)
- PLAU (plasminogen activator, urokinase)
- PLAUR (plasminogen activator, urokinase receptor)
- PLEKHO2 (pleckstrin homology domain containing O2)
- PLK2 (polo like kinase 2)
- POLH (DNA polymerase eta)
- POLR2A (RNA polymerase II subunit A)
- PPM1D (protein phosphatase, Mg2+/Mn2+ dependent 1D)
- PRAME (PRAME nuclear receptor transcriptional regulator)
- PUS3 (pseudouridine synthase 3)
- RASSF3 (Ras association domain family member 3)
- SCAND1 (SCAN domain containing 1)
- SERPINB5 (serpin family B member 5)
- SERPINE1 (serpin family E member 1)
- SESN2 (sestrin 2)
- SFN (stratifin)
- SKP2 (S-phase kinase associated protein 2)
- SLC2A3 (solute carrier family 2 member 3)
- SMTN (smoothelin)
- SPOP (speckle type BTB/POZ protein)
- SRXN1 (sulfiredoxin 1)
- SUV39H1 (SUV39H1 histone lysine methyltransferase)
- TAGLN (transgelin)
- TNFRSF10D (TNF receptor superfamily member 10d)
- TNFSF9 (TNF superfamily member 9)
- TNKS (tankyrase)
- TP53 (tumor protein p53)
- TRIB1 (tribbles pseudokinase 1)
- TRIM16 (tripartite motif containing 16)
- TROAP (trophinin associated protein)
- TRPC4AP (transient receptor potential cation channel subfamily C member 4 associated protein)
- TSPYL1 (TSPY like 1)
- TUFT1 (tuftelin 1)
- USP37 (ubiquitin specific peptidase 37)
- WEE1 (WEE1 G2 checkpoint kinase)
- WSB1 (WD repeat and SOCS box containing 1)
- WSB2 (WD repeat and SOCS box containing 2)
- ZBTB5 (zinc finger and BTB domain containing 5)
- ZFP36L1 (ZFP36 like 1 zinc finger CCCH-type)
- ZNF451 (zinc finger protein 451)

Down-regulated or lower (146):
TCF7L2 SLC29A2 RTL8C TPGS1 TSPAN4 MEX3C ZNF121 AXL MUTYH SLC38A2 M1AP MSRB2 ZNF580 TESC PEX7 LARGE2 KIAA1671 MELK GRHL1 NTSR1 SEZ6L2 ZNF618 KIF18B CCNA2 EREG
DENND5B ERVMER34-1 ZNF76 LDLR STMN3 FAM111A ELFN2 PIMREG RTL6 MBP IRF5 ADAM19 DEPDC1 GAS6 ODC1 DAG1 PJA2 RTN4R XXYLT1 N4BP1 VWA1 E2F8 KRT222 CSPG4 DTD2
DTX3L RGS3 OGFRL1 RPUSD1 CDCA7 NEIL1 RIOK2 SQSTM1 CDCA4 ARRDC1 PLEKHJ1 LOXL2 ONECUT3 SORT1 SLC7A2 APBB2 DNAJC6 NEDD8 FAM193A CFAP97 RNF216 CCDC170 GRK5 RHBDF2 MTMR4
SH3D19 AP5B1 UNC13D FAT1 CLDN3 GRAMD2A TPCN1 MMP15 SERPINC1 TMEM132A CDK11A EHF MTCL2 G2E3 PLXNA3 SAPCD2 ONECUT2 TTLL4 OBI1 CHPF TIGD5 SDC1 MLPH FAT3 SEMA6B
PKN3 MRTFA TMEM184A MT2A SOX12 PHLDA1 ICOSLG ATMIN CHURC1 HDAC4 LENG9 GPC1 RXRG RETREG1 REX1BD COL6A1 ANTXR1 GRK6 CDKN3 FAM111B DZIP3 BRCA2 FBXL6 STEAP3 RNF146
RCCD1 ITGB4 IER5L NEIL3 SYTL1 DGKQ MPG NAA80 MRC2 RGS12 ZCCHC14 AKAP12 MYO15A SPPL2B DALRD3 SIL1 ZMYND19 SGO2 MYRF LRP5 ALDH3B1
